AB-74-VK99_0.1uM
Homo sapiens, Harmonizome dataset NIBR DRUG-seq U2OS MoA Box Gene Expression Profiles

Dose=0.1uM, Mycophenolate Mofetil, HM74A) Receptor Agonists;GPR109A;Inosine 5'-Monophosphate Dehydrogenase (IMPDH) Inhibitors;Nicotinic Acid (Niacin targeting IMPDH1, IMPDH2 (Novartis, 5281078)

Link: https://pubchem.ncbi.nlm.nih.gov/compound/5281078
Set type: drug perturbation
Association: gene-drug perturbation associations by differential expression of gene following drug perturbation
Measurement: gene expression by RNA-seq

Increased expression (4):
MYL6, TIMM8B, RPL28, TNNT1

Decreased expression (1):
CAMK2N1
